Gene set: BRD-A86748098
Species: Homo sapiens
Database: Harmonizome dataset LINCS L1000 CMAP Chemical Perturbation Consensus Signatures
Set type: small molecule perturbation
Association: gene-small molecule associations by differential expression of gene following small molecule perturbation
Measurement: gene expression by L1000 assay

Increased expression (317):
DPP4, ABCB11, C22orf31, UROS, CCNK, H2BC14, VAMP5, ABO, EYA4, ACSS3, IFI44, PEX5, ARHGAP28, PCDHGA1, PFDN6, ADAMTS8, DBP, DDX60, ONECUT2, HOXD12, ABHD8, NDUFA8, HOXA6, GDAP1, GPX1,
POU3F3, GGPS1, PCDHGA3, MTRR, TRIAP1, ZBTB32, OTUD7B, CLEC1A, GABRG3, LRIT1, H1-4, HTR1B, IFITM3, LBX1, BPY2, NEUROG2, AGBL5, FZD9, DPM2, IFIT1, NTN1, UGGT1, CHRNA4, NT5M, ACADL,
EPHA7, SCNN1D, TRPC3, CDX4, GBX2, CDCA3, MX2, SPAG6, MTSS2, ZNF428, GNRH2, FOXL1, SCNN1G, LHX5, SRPX2, XPO4, CD3G, KITLG, H2AP, NHP2, NR2C1, SCN10A, RHOBTB1, TH, SAP30L,
TEF, HEYL, PRDM16, LMX1B, H1-5, EPHX3, IRX5, ROBO1, HTR3B, HEXB, CDK6, VSX1, WDR70, HOXC8, CDC14A, IVL, MAP3K19, ENDOD1, SCN7A, IFITM2, IFI30, IFI6, DDX6, HERC6, PYCARD,
FBXW10B, HOXA7, FARS2, CUTA, SURF2, FMO3, MARCHF6, HACD3, LST1, PAX3, EFNA2, GLRA2, TEX13A, ACOT8, PACC1, ANO10, CHRNA9, GIP, ACTN3, SCN8A, RCBTB2, GZMM, ACHE, TIMM44, CATSPERG,
KLK15, NCOA2, SSTR5, TEX28, MAL, FLAD1, CPAP, KLF15, MRPS15, LLPH, PSORS1C1, PHKG1, GPR176, H2AC14, ERAP1, PRMT7, S1PR2, IFI35, TYMP, MRPL24, NRAP, CRABP2, GNPAT, CIT, WNT3,
NMUR1, GRIN2D, ZNF576, LSM12, TMEM209, GLT8D2, H2AC13, H2BC3, CACNA1E, PRKAA1, NUP155, RHBG, HS6ST1, CYP7B1, VCAM1, TACO1, SIX3, LFNG, HCN2, ZNF544, GAST, ACSM1, SIX1, MGAT5, HAAO,
CYP1A1, PHF11, FST, FGFR4, CDKN2A, APAF1, NRCAM, APOC1, SCN1B, FKBP8, ARR3, SUPV3L1, JAM2, MYL11, IKZF4, TRPC5, ATF6B, HOXB8, CGA, SOX1, KCNQ2, PRRG2, RPIA, PRM1, SLC1A7,
TBX5, GBA1LP, SKP1, H2BC15, TRPM8, GPER1, TMEM140, FOXD2, IRGC, ST6GALNAC2, ISL1, HCFC2, GTF3A, PPP4R2, HTRA1, TMEM160, DCHS1, SLC25A42, MAPK8IP2, FGF18, CTAG2, ZNF79, WNT7A, BSG, WNT16,
PCDHGC3, CADM4, MRPL34, H3-4, RTN2, RTP4, OXT, ST3GAL4, NDUFS6, HNRNPUL2, PRDM8, LATS1, PSORS1C2, SOX15, CD48, GPR50, BMP2, DCUN1D4, PRR15L, LCN1, XAF1, CHRNA1, SPANXD, BBLN, ASMTL,
FSTL1, TACR3, TLX3, BFSP1, RASSF1, SNTG2, RAB40AL, IGF2BP1, HSD17B8, CKS2, NPPC, OTC, BABAM2, TSSK2, NEUROG1, H2AC18, ST6GALNAC5, ETV7, PPP6C, ANGPT1, CRYBB3, ETV2, SIRT5, FLT3, CDC42EP4,
COL13A1, IL37, HLA-DRA, CNGA3, SLC9A3, FBXO24, PPP1R2C, GM2A, SPI1, DDX41, TSPY1, SBNO1, HCRT, FRMPD1, ACVRL1, SLC17A4, BIRC2, MED13L, RIMS2, PDE7B, MBL1P, POSTN, PPP1R37, SOX21, HIC1,
PREPL, PCSK2, CDH6, RBMY2FP, PLEKHF1, LGALS1, APOBEC2, GRIK1, PSMF1, AMELY, DHRS3, TES, SOCS7, LIFR, LIM2, IFI27, PITPNC1

Decreased expression (205):
MSRA, KAT6A, MLXIP, AHCYL1, MYO5C, SQOR, ASPH, CADPS2, NOS1AP, DENND4C, TSPYL5, AK4, EEF1AKMT3, ZER1, LONP2, NASP, NFYC, DCAF7, TRIM44, PER2, PHKB, LRP8, GABBR1, TMEM63A, TMEM151B,
MAP2K1, TCF4, PFKFB3, PDXDC1, VAV3, BTN2A1, BAHD1, CCL13, ZNF426, SEC62, SLC17A7, PIP4K2C, HAO2, TNS1, MAEA, SETD5, CYFIP2, BTN2A2, TNPO3, DCP1A, PLCL2, NDUFB2-AS1, ZBTB16, PABPC4, COL4A6,
NOL4, PLAGL1, COL4A5, DHDDS, TSFM, SCAMP1, ELOVL1, ADGRA3, DPP8, DENND2D, GRB14, ZNF107, B4GALNT1, LRIF1, FLII, SNAPC1, YBX1, RPAP2, STX4, SND1, PLCH1, TGFBR3, OXSR1, TRIM27, RFPL3,
EFCAB14, PIK3R3, CLN8, DAAM2, SEC24B, RGP1, AMPD2, YWHAB, TJP1, NPHP4, EHD1, WASF2, CPT1A, TSPYL4, CCND1, PTPRR, EPCAM, RCOR1, KDM4B, NEIL1, ADAMTSL4, SCMH1, SLC29A1, C2CD2L, FUT9,
PSMD11, HIBCH, CYLC1, GLS2, PUM1, RRAGA, CSGALNACT1, MFSD6, C14orf132, CRISP3, KCNN2, MKNK1, CSPG5, KIF5C, ENGASE, MAD2L1BP, CMTM6, CHTOP, HDHD5, CPM, MAGEC1, SLC7A11, TMEM248, BANP, LMF1,
ZBTB40, ULBP2, TUT4, GATAD1, FGF9, MLH1, ELAVL4, NUDC, ATAD2B, LRP12, NUMB, RAB17, MYO5A, SLC35E3, MGLL, EGLN1, AMFR, PILRB, KIAA0319, CYP4F3, FOXJ2, SLA, DPP6, RAB3GAP1, XPO6,
AP3S2, GORASP1, USB1, PLPPR1, APOD, SLC35E1, TSPOAP1, GGA2, AKAP9, KCND2, KDM5B, MBTPS1, CHIT1, KDM7A, RASA2, PAK6, PPP1R1A, SCAF8, DNMT1, CCS, DLL3, HPCAL1, SGK2, BSN, NT5C2,
PPIF, R3HDM2, ACO1, AFTPH, ZKSCAN1, RASA4, EIPR1, ANO1, SLC25A5, GOLGA2, UGT8, IRS1, EGR2, CCT6B, ACSM3, PPP1R9A, PLSCR4, PRSS3, HLX, ATAT1, PLIN1, ZNF280A, ECHDC3, CTDSP2, IGF2R,
C11orf24, GCC1, SKI, SLBP, VPS9D1
